Organism: Homo sapiens
Source: Enrichr library LINCS L1000 Chem Pert
Set type: genes differentially expressed after treatment with a drug or compound
Resource: https://clue.io/

Up-regulated or higher (28):
DHRS12 DNAH3 GPC4 DERA HSPH1 CLPP AHNAK CNPPD1 CHIC2 HEMK1 NOP14-AS1 GAR1 ALDOA CLEC1B FBP2 AP3S2 TACC2 BMP8B NALF2 GPATCH1 DNASE1L1 NRXN2 DPT ASPH CLINT1
ALDH9A1 BBS4 ACOX1

Down-regulated or lower (31):
ZNF83, COPS8, RBM15B, FASTKD5, DHDDS, ALDH7A1, ESRRA, SRC, NUDT7, NOX1, PCLAF, CCDC15, MTCL1, MAPKBP1, PLSCR2, NCK1, RNASEH2A, ASRGL1, EPS8L2, MYO10, PPP1R7, OR10J1, DTNA, AKT1, ADH5,
ASGR1, PLSCR4, KIFBP, SLC29A1, ZNF174, ZNF821

Set: CPC014 SKB 24H-ei-332-10.0
